F2RL1 knockdown 96h A375
Homo sapiens, Enrichr library L1000 Kinase and GPCR Perturbations

Set type: genes differentially expressed after knockdown, knockout, mutation or overexpression of the named gene
Resource: https://clue.io/

Up-regulated or higher (300):
P2RY13 CDK5R1 OR2S2 ZNF287 MGC2889 CTIF IFT22 RBM41 IQCK FNTA RING1 ANKZF1 ARRB1 KLKB1 ABCB4 GCC1 EDC3 H4C7 LIAS HEATR1 DCLRE1B KCNC1 CSNK1E TM9SF2 MGAT2
COLGALT2 ERBB4 TRHR ALAS1 ASB6 NSUN5 RECQL SZT2 LINC00472 ZNF460 MAMLD1 AGFG2 RPL35A SMO ARHGEF12 LGALSL ERC1 COL4A3 ZNF480 FBXL4 UPK2 CFAP69 CNPY2 TRPM8 LRP2BP
PAK1 NEK11 RPS6KA6 NECTIN3 ZBTB35 ALOX15 NLGN4Y GRIN2A CCZ1B LCMT2 FAM50B FBXO7 ARHGEF15 GFM1 PMFBP1 LZTR1 TUBG2 CPSF4 POU4F2 RAP1GAP PDE1B CHUK APC DOCK3 BLVRA
ATP5F1B FAT2 RPL22 CXCR5 PRR7 KRT34 NDUFAF1 COQ8A UCKL1 EXTL1 TMEM120B LOC100131825 ZNF484 SPATS2L SAP30L-AS1 AAAS RETREG1 FAM204A YWHAH-AS1 LARP7 PRPF18 PAOX CAMSAP1 KCNS1 VPS33A
CTSZ SEPHS1 HMBOX1 BMP10 PIGO FARS2 NECAB3 MCRS1 TARBP1 CREB5 FASTKD4 KRT12 CEACAM4 SUN2 OCRL USP34 ACTR6 ASRGL1 NSUN7 DPM3 ATAD2 SNAPC3 IFT27 BRD9 CSK
ARHGAP17 CCT8L2 GRID2 DNAI1 ADAM30 FAM174C CNOT8 SMG7 SPTBN5 ARSL EPCAM TCP10L3 SLC6A13 ACSM5 MYH3 CFAP70 MTA2 MDC1 CFAP46 LRIG2 ADAM11 TCF20 SLC29A1 MXD3 FAM13C
ZNF669 DCAF13 FAM131B KIF11 TDRD7 YIPF3 LOC100129648 IVD RAD1 ARMC6 UBE2L3 INHBC PKD2L2 ADAM10 KCTD20 DTNA SLCO2A1 REST CREB3L1 SH2B1 ROCK2 SCAND2P ARL5A GPER1 ATP6V0E1
CDC50A URB1 SOX10 SNX29P2 SEPTIN11 EZH1 PLCB1 EIF2S2 ABCA6 LYSET ABL2 PML ZBTB33 SLC22A14 NOL10 C11orf16 FOXN2 MYL5 ZNF280B MRFAP1L1 LOC646934 CHRM2 IL22 MCM3AP TSKS
LINC00652 DENND2D ARFIP1 TTYH1 SESN1 CREBBP MOSPD1 MANEA H2BC12 DDX11 EEF2 SMARCB1 TRIM25 PTGS2 DSG2 RAPGEF1 CDH22 SLC25A10 CTTN RNFT1 TIPARP GRWD1 PRRG3 CLTCL1 HSPA14
FAM86B1 CENPA SLC6A6 BRD1 PASK TATDN2 HOXA11 C9ORF38 H3-3B DIS3 SCARB1 SYK DOK2 MGAT5 THRA WWOX RPLP2 RNF40 GNAI1 DMC1 CRYGA MAP2K6 MBOAT7 DSN1 NDUFAF7
LIMK2 HERC4 LAMA3 MTPAP CES3 MEFV WSCD2 FAXDC2 SARDH GRIN1 CD37 NUP88 LCP2 PAK5 SCGB1D1 LOC441204 FANCC ELK4 OGT PRKCQ CRTC3 NSMCE4A SLC35C1 RBPJL DLX6
CAMK1 ASPA PABPC4 PRP4K GNAT2 SSBP3 WIF1 DEF8 BARD1 PIERCE1 KLHL29 PROP1 G6PC2 ZBTB14 KRTAP1-1 TADA3 DBF4B ARNT2 DUT MAP2K5 DKK2 RPP25 BMPR1A LZTS3 CHIT1

Down-regulated or lower (300):
AANAT, ABCC1, ABCG4, ABO, ACADVL, ACKR2, ADAM18, ADAM8, ADAMTS20, ADARB2, ADRB3, AHCYL1, AIRIM, ALDOAP2, ALG12, ANKS1B, ANP32CP, ANTXR1, APBA1, APEX1, ARF3, ARHGAP33, ARHGEF40, ARR3, ASIC2,
ASMT, ATAD2B, ATP1B4, ATP2B4, ATP5MC3, ATP5PD, BMPR1B, BNIP1, BPNT1, BRCC3, C1QB, CA14, CAT, CBARP, CBLC, CCDC57, CD5, CDH5, CDH8, CELSR1, CHMP1A, CHRD, CHRNA6, CHRNB4, CIZ1,
CKAP4, CNGB3, CNIH1, COA7, COL4A1, CPLX2, CRCT1, CREG1, CROCC, CSNK1G3, CST8, CTAGE1, CTDNEP1, CTSL, CYB5R1, CYLC1, DEDD, DHX15, DMPK, DNAJA3, DNM1, DRD3, EGFL7, EIF4G2, ERC2-IT1,
EVPL, EWSR1, EXOG, FAM110D, FGF3, FKBP11, FOXL1, FZD5, FZR1, GABARAPL2, GABRG3, GABRR1, GAMT, GAN, GAPVD1, GARNL3, GBX2, GEMIN7, GFER, GLB1L, GLG1, GLI1, GMEB2, GPR161, GPR68,
GRIK1, GRIK4, GRIN2B, GRM7, GTF2A1, H1-5, H4C13, HABP4, HCG26, HES2, HEYL, HLA-DPB1, HNF1B, HNF4A, HSPA8, HTR7P1, HUNK, HUS1, IBA57, ID2B, IFNA6, IFT54, IGF2R, IKZF3, IKZF4,
IL18RAP, IL2RA, ILK, INE1, INKA2, IQSEC3, KANK3, KCNJ13, KCNN1, KCTD2, KHDRBS1, KIF1C, KIF3C, KIR3DX1, KLHL1, KLK13, KLRA1P, KRT31, KRT33B, LAG3, LEPROT, LFNG, LIMK1, LIPA, LMX1B,
LOC100127886, LOC100506571, LOC254896, LPP, LRP10, LRTM1, MAGEB3, MAL, MAS1, MIIP, MIR600HG, MKRN3, MLNR, MMP17, MRPS27, MSH4, MSI1, MTMR8, MYCN, MYCT1, MYH13, NACAD, NGB, NHERF4, NIN,
NKX2-8, NKX6-1, NR0B2, NRDE2, NTN3, NUP188, OGFOD2, OR10C1, OR1A1, OR2J2, OR3A2, ORC2, OXCT2, PAPPA, PARVA, PAX2, PAX3, PCDH11Y, PCNA, PDC, PDE4D, PDX1, PFN1, PGK2, PHLDA3,
PIGC, PIN1P1, PLCB3, PLSCR1, POU3F1, PPFIA2, PPIA, PPP4R4, PQBP1, PRO2012, PRSS21, PTCD1, PTCH2, PTGDR2, PTH, PTPN9, PUF60, RAB35, RAB40A, RAD52, RAMP3, RBFA, RBM39, RBMXL2, REPS1,
RHBDF2, RND1, RNF208, RPL23AP7, RPL30, RPL41, RPL6, RPS10, RPS18, RPS29, RPS6, SBSPON, SEMA4G, SEMA6D, SETMAR, SGCA, SGK2, SIK2, SIM1, SKP1, SLC14A2, SLC15A1, SLC16A8, SLC25A24, SLC25A42,
SLC5A4, SLC8A1, SLC9A8, SLCO5A1, SMIM2, SNAP25, SNRNP40, SNTB2, SOX3, SPATA2, SSTR1, SSX5, STARD8, STK11, STMN3, SZRD1, TBK1, TBX10, TBXAS1, TCN2, TK1, TM9SF1, TMCO1, TNFRSF21, TNXB,
TONSL, TREH, TSC22D2, TTC39A, TXNL4B, UBA52, ULBP1, URGCP, USP10, UTY, VAPB, VHL, WNT8B, WRNIP1, XBP1, XPNPEP2, ZBTB48, ZFPL1, ZFTRAF1, ZNF384, ZNF410, ZNF639, ZNF783, ZP2, ZSCAN32
